# BRD-K68086276

Organism: Homo sapiens
Source: Harmonizome dataset LINCS L1000 CMAP Chemical Perturbation Consensus Signatures
Set type: small molecule perturbation
Association: gene-small molecule associations by differential expression of gene following small molecule perturbation
Measurement: gene expression by L1000 assay

Increased expression (427):
AFM, GADD45A, QPCTL, CRHBP, NME1, TBR1, SHBG, PDE6H, NACA, PDPR, CRYAA, DBF4B, NRG1, OR10J1, GPR75, TBCA, ABCA6, GGCX, SLC22A8, DPYS, COX7C, FEZF2, LGMN, LPAL2, CCIN,
BHMT, AKAP6, ANGPTL3, NEUROD2, SLC6A1, G6PC1, SARDH, CNGA1, TXNL4B, RAP1A, RLBP1, CETN3, CHRM3, PLG, HAO1, C8B, DMRT1, GYS2, LHX2, SH3TC2, PAH, FAM76A, KNG1, LPAR2, MOG,
DNAJB5, APOF, SLC12A2, LPA, IFNA21, PEX5L, RPLP1, BHMT2, LPAR4, ATXN3L, C6, ASH1L, RPL31, TNFSF15, ZP2, NR1I3, ADRA1D, CRX, LECT2, FCN2, GRIK3, A4GNT, FRMD8, DDX25, CCDC177,
FCN3, KHDRBS2, NEUROG1, IL36G, OR11A1, GJB4, NOCT, PRND, MOBP, PCDHGC3, SERPINA4, GABRR1, FAM131B, LHX6, GRK4, TNNI3K, MAML3, ZNF221, PITPNB, MYH15, CNGB1, C9, AGGF1, ATP5PB, PURG,
RPL7A, B3GALT1, EIF2S3, SLC10A1, FABP1, CETP, PLS3, CBL, HGF, UPB1, DIS3, ABCA8, CYP4A11, GLYAT, TAF7L, CRYBB1, HOXA2, VIP, LRTM1, NOX3, TNFAIP1, KCNIP1, RPS23, CSNK1G1, LINC00574,
ETNK2, PRG4, SLCO4A1, HYAL1, TNFRSF10D, ATAD5, KCNJ9, OR10C1, ALDH1B1, CDX1, HBE1, GPATCH4, WNT10B, F9, SLC25A3, ART4, PRKCE, PTPRO, OR3A1, IMPG2, SPP2, GABRA5, RPSA, MAB21L2, FSCN3,
EEF1B2, CYP3A43, NPY2R, TMA7, TFCP2L1, ITGA9, ABCD2, ZFR2, NTSR1, PLA2G2F, PPP1R12B, PTH, PCGF3, XRCC6, B3GAT1, APCS, FRMPD1, FGF14, ADAMTS20, PCDHGA1, HERC2P3, MLNR, VHL, ADPRH, CFHR5,
TTPA, IKZF3, PROC, ACAA2, MYO7B, CASP2, HAO2, HSD17B6, ALDH7A1, ADM2, MCHR1, SSTR2, PDC, H2AZ2, SCN8A, CLDN11, DAB1, CRP, LRIG2, NPHS2, SMCP, ACSL6, MC4R, XRCC2, MYH11,
KIAA1614, ZKSCAN8, ELAVL2, EPPK1, NSA2, WNT3, GCM1, FAM13C, SLC22A1, KCNQ2, CPNE6, COX6B1, OPN1SW, CPB2, ADAM11, R3HCC1L, GCKR, SERPINA7, MCC, ART3, GOT2, AGXT, TAT, RPGRIP1, DHFR,
NTNG1, HHLA1, ACSM5, TAF13, HTR2A, ALDOB, DEPDC5, PREX2, ZNF780B, ZNF81, CCR4, TMED10, ALDH8A1, SLC30A3, UGT2B4, GRPEL1, HPD, FBXO24, CYP2A6, CMKLR2, USH2A, TCP11, KCNA1, F13B, KCNA3,
ADAM20, SLC13A4, TNP2, MBL2, PTPN11, GNAT2, OR10H2, SERPINF2, RFPL1S, PPP1R16B, PVT1, AOC3, TLL2, ARHGAP28, GOSR2, ZXDB, KANSL3, PLEKHA2, CADPS, ELOVL6, PFKFB1, FOXD3, GRM3, WDR4, P2RX7,
OTC, HOXA4, VDAC2, GPR37, CEPT1, RASL10A, UBQLN4, CHIT1, DMC1, C8A, CRYBA1, TAF9, SPOCK3, ASPHD1, ACOXL, CLEC2D, TNFSF8, SLC16A2, CADM3-AS1, LINC00474, ITIH4, GPR176, HGFAC, MBTPS1, SREK1IP1,
ENTPD5, PREB, DISC1, RPS4X, CHAT, SLC2A2, DESI1, PDE12, FCGR1A, SERPINB10, KLHL4, FETUB, HPR, DCHS1, KCNH6, GHITM, CTPS1, NR2C2, TULP2, SHMT1, EPHB1, TASL, SLCO1B1, CYLC2, GGH,
SLC4A10, CACNA1C, TMEM53, CCRL2, RAPGEF4, RPL35, STAT2, BRME1, RPL19, COX4I1, GALNT8, IFNA2, CYP1A2, DKK2, SLC8A1, MYH4, LENEP, SLC22A6, ERVMER34-1, RPL7, GCGR, TUBA1C, HADHB, PDHA2, BCAT1,
RPL26, ARTN, LIMD1, H2BC5, MGLL, GLRA3, KLF15, SLC38A4, PPY2P, FZD9, ATP10B, CCDC198, MCAM, ITGA1, TOMM22, MCF2, CNTN2, OR6A2, AKAP1, RPS14P3, GRIK1, LRIT1, CYP4F2, SCAI, OTOR,
IMMT, KCNJ10, SIGLEC9, TEX12, KDM8, CDY1, RPE65, ASCL2, ATG10, PITPNM3, PIWIL2, FAM13B, CITED1, GPR22, BTF3, OLR1, DUSP21, RHOBTB3, DKC1, YBX1, CRISP2, SOCS7, ZNF682, TRIM23, STXBP5L,
CNMD, SLC5A12, BPESC1, CMA1, C8G, GLP2R, PRAMEF10, THRAP3, KIAA0408, ERC2, AKR1D1, PDE6C, SPO11, CRYGA, POU4F3, HP1BP3, CUBN, CLSPN, GRM2, CNBP, IBA57, LAG3, DAD1, SMG7-AS1, PMFBP1,
TEX14, RGS5

Decreased expression (228):
RPL22, ALOX5, RPS27A, TUBB1, RPS15A, PIERCE1, LRP1, CCNO, ZMYND10, RPS21, DNAI7, DRC9, DNAH7, DYNLRB1, RGS9, UBA7, DYNC2H1, ERMP1, RPS3A, OGFOD2, FBRS, ZSCAN18, TJP3, LRIG1, USP20,
NPHP4, TOP2A, TTLL3, MCOLN3, UROD, RIPK2, ALAS2, DNAI4, ISLR, FIG4, RAPSN, FRK, MCM9, FUT2, NLRP2, SFRP4, BBOF1, XCL1, IL7R, H2AX, SRD5A1, PRUNE1, PMAIP1, LMF1, CLDN4,
UBXN6, PARG, ANKZF1, RHAG, AHSP, MAGED1, DYNC2LI1, PRKAR2B, ITGAM, CDC16, SAXO6, MLH3, ADCK2, CDS1, CXCL3, IFT70A, TNFRSF14, CLEC4A, CHD8, CFAP45, H1-10, CSF2RB, SLC38A6, PPP1R7, MON2,
ZNF556, MRPL40, SKP2, HLA-DMA, YIPF6, BIRC3, STK25, LAMA1, RPS6, KATNBL1, ZNF516, KIN, HDAC2, STX4, ITK, ZC3H12A, PF4, ANKRD6, TNFSF13, VPS9D1, PIK3CB, SCUBE2, WWOX, TCF4, PALM,
JHY, RASGRP1, TRANK1, GORASP1, DSPP, PBX1, ZNF606, CRAT, TASP1, GP5, MMP12, ZNF467, GPR183, ADGRG3, C5AR1, GALC, DDHD2, KLRD1, CTSL, FOSL2, SLC44A4, TCAF1, MCF2L, F13A1, LRRC14,
PLCB1, FOXJ1, HCP5, TRIM58, SMARCD2, CTPS2, CUL7, HBQ1, CCDC106, EFHC2, SSH3, CD1C, UST, TSNAXIP1, RIBC2, TBX19, KLF4, EBNA1BP2, SNAPC1, ALOX15, CCN3, HGSNAT, PARP12, ACKR4, TARP,
LRRC1, SIAH2, MOCOS, CCN4, MYOD1, NID2, IQCE, WHRN, RRAS, LEF1, A4GALT, CCR7, FCER1A, VSTM4, CLEC7A, ATF5, NCF1C, CMTM6, EHF, EPOR, FGFR3, MYCL, TRAPPC9, JAK2, WNT2,
NCAM1, AKR7A2, PARP16, EPB42, EGOT, MTHFD2, HLA-DMB, GATAD1, EXTL2, ELAPOR1, RAB11FIP1, GPR6, TSC22D4, STAP2, TULP3, SLC35A2, TMEM100, AP1G2, WNT5A, KDM5D, PRAF2, ZNF862, FBXL7, CNKSR1, OGFRL1,
IFT54, AGBL2, H6PD, ARHGAP26, COL16A1, RAI2, CASK, EGLN3, SPAG16, MBD5, RNPEPL1, HOXB6, LRRC23, TSPYL1, MAFB, PAK3, CLGN, PIR, ZNF185, ATP7B, MUC4, TMEM45A, SPX, HBD, B9D2,
ENOX2, DMTN, NADK
